# BD-47-DS20_1uM

Organism: Homo sapiens
Source: Harmonizome dataset NIBR DRUG-seq U2OS MoA Box Gene Expression Profiles
Set type: drug perturbation
Association: gene-drug perturbation associations by differential expression of gene following drug perturbation
Measurement: gene expression by RNA-seq

Dose=1uM, Cgs 22652, Thromboxane Synthase Inhibitors;Prostanoid TP Antagonists targeting TBXA2R, TBXAS1 (Novartis, 131717)

Increased expression (6):
GAPDH, FAU, RPL31, CDC20, UBC, APRT

Decreased expression (1):
NECAP2

Link: https://pubchem.ncbi.nlm.nih.gov/compound/131717
